Gene list: LJP005 PC3 24H-TGX-221-0.37
Species: Homo sapiens
Database: Enrichr library LINCS L1000 Chem Pert
Set type: genes differentially expressed after treatment with a drug or compound
Resource: https://clue.io/

Up-regulated or higher (36):
- SDC2 (syndecan 2)
- APOD (apolipoprotein D)
- SYNM (synemin)
- PRKAR2B (protein kinase cAMP-dependent type II regulatory subunit beta)
- LGALS3BP (galectin 3 binding protein)
- ST6GAL1 (ST6 beta-galactoside alpha-2,6-sialyltransferase 1)
- CXCR4 (C-X-C motif chemokine receptor 4)
- DAAM1 (dishevelled associated activator of morphogenesis 1)
- NPTX2 (neuronal pentraxin 2)
- PEG3 (paternally expressed 3)
- GPRASP1 (G protein-coupled receptor associated sorting protein 1)
- SLC26A2 (solute carrier family 26 member 2)
- STAT3 (signal transducer and activator of transcription 3)
- PLA2G2A (phospholipase A2 group IIA)
- QPRT (quinolinate phosphoribosyltransferase)
- ANKRD10 (ankyrin repeat domain 10)
- SPTLC2 (serine palmitoyltransferase long chain base subunit 2)
- PRKACB (protein kinase cAMP-activated catalytic subunit beta)
- HPGD (15-hydroxyprostaglandin dehydrogenase)
- TYMS (thymidylate synthetase)
- CDC50B (cell division cycle 50 P4-ATPase accessory subunit B)
- GPNMB (glycoprotein nmb)
- CHRDL1 (chordin like 1)
- PCLAF (PCNA clamp associated factor)
- SCML1 (Scm polycomb group protein like 1)
- PRUNE2 (prune homolog 2 with BCH domain)
- BEX4 (brain expressed X-linked 4)
- ITGB1BP1 (integrin subunit beta 1 binding protein 1)
- DLK1 (delta like non-canonical Notch ligand 1)
- FRZB (frizzled related protein)
- RNASE1 (ribonuclease A family member 1, pancreatic)
- GPER1 (G protein-coupled estrogen receptor 1)
- TGFBR3 (transforming growth factor beta receptor 3)
- IGFBP2 (insulin like growth factor binding protein 2)
- GSN (gelsolin)
- NDN (necdin, MAGE family member)

Down-regulated or lower (43):
- THBD (thrombomodulin)
- CHI3L1 (chitinase 3 like 1)
- FMO2 (flavin containing dimethylaniline monoxygenase 2)
- CDC25B (cell division cycle 25B)
- CD59 (CD59 molecule (CD59 blood group))
- COL5A2 (collagen type V alpha 2 chain)
- RGCC (regulator of cell cycle)
- GRB14 (growth factor receptor bound protein 14)
- CXCL5 (C-X-C motif chemokine ligand 5)
- CA12 (carbonic anhydrase 12)
- ABCC5 (ATP binding cassette subfamily C member 5)
- CD36 (CD36 molecule (CD36 blood group))
- LPL (lipoprotein lipase)
- MAP4K4 (mitogen-activated protein kinase kinase kinase kinase 4)
- BASP1 (brain abundant membrane attached signal protein 1)
- KRT6B (keratin 6B)
- COL6A3 (collagen type VI alpha 3 chain)
- TRD (T cell receptor delta locus)
- TRDV3 (T cell receptor delta variable 3)
- HP (haptoglobin)
- POSTN (periostin)
- SPATS2L (spermatogenesis associated serine rich 2 like)
- THY1 (Thy-1 cell surface antigen)
- FGA (fibrinogen alpha chain)
- CDH11 (cadherin 11)
- YME1L1 (YME1 like 1 ATPase)
- ATP6V1D (ATPase H+ transporting V1 subunit D)
- NEBL (nebulette)
- SLC16A3 (solute carrier family 16 member 3)
- COL5A1 (collagen type V alpha 1 chain)
- KRT6A (keratin 6A)
- UCHL1 (ubiquitin C-terminal hydrolase L1)
- CSTA (cystatin A)
- YWHAE (tyrosine 3-monooxygenase/tryptophan 5-monooxygenase activation protein epsilon)
- MET (MET proto-oncogene, receptor tyrosine kinase)
- CD24 (CD24 molecule)
- SEC22B (SEC22 homolog B, vesicle trafficking protein)
- HBB (hemoglobin subunit beta)
- LRP2 (LDL receptor related protein 2)
- CSRP2 (cysteine and glycine rich protein 2)
- KRT17 (keratin 17)
- SSBP2 (single stranded DNA binding protein 2)
- PEG10 (paternally expressed 10)
